NICKEL 935 human GSE6907 sample 3531
Homo sapiens, Enrichr library Drug Perturbations from GEO

Study: GSE6907
Set type: genes differentially expressed after treatment with a drug or compound
Resource: http://www.ncbi.nlm.nih.gov/geo/

Up-regulated or higher (288):
RPS10, RAB5IF, CYCS, CCNG1, BTF3, SNRPE, SPP1, HSPA8, DNAJA2, RPS6, HSPA1B, CCT3, RPL29, NXF1, RPS4Y1, POLR1D, SLC3A2, GCLM, RPS15, PRDX1, CKS1B, MIF, XRCC6, DUSP14, TUBB3,
QARS, HSPB1, RPL21, U2AF1, TGFBI, DNAJA1, ILF2, SLC38A2, RSRC2, EIF1B, PHGDH, HNRNPDL, TXNL1, DLK1, PSMD12, IMPDH2, KLF10, DDX21, TALDO1, RPL23, HSP90AA1, GMNN, CLK1, NOP53, FOS,
RPL6, PABPC3, SERPINA3, RPL13, RPS27A, ID2, NME1, UBE2I, NXT1, IGBP1, OPN3, NPM1, RPL17, MT1X, PRMT1, EIF4B, RPL14, TRIB3, TXNRD1, UQCR10, ITIH2, PTTG1, DDX39A, PSMB5, DDX3X,
CCT4, IPO5, IER3, TNFRSF12A, RPS17, RAN, SOD1, GARS1, RPS3, PSAT1, SINHCAF, CCNL1, NONO, SNX6, GLUD1, NUCLEOLIN, HSP90AB1, ACTG1, EIF1, JAG1, DDX5, LDLR, EEF1B2, RCAN1, SELENOP,
TFRC, RPL11, EIF3H, KLF6, EIF3E, NUP153, PPP2CA, RPLP0, KCMF1, RPS3A, RPS13, PHLDA1, RHOB, ATF3, PLK1, RPL18, SNX5, TMSB10, H3-3B, DNAJB1, RPS4X, ANG, PPA1, SRSF2, GOT1,
SLC7A11, CP, OXA1L, GADD45A, MT2A, GCNT3, SF3B1, CCN1, CARS1, HSPH1, RPS25, RSL24D1, TPI1, EEF2, RPL22, CLTA, GAPDH, DUSP1, HSD17B11, ZFAND5, TUBB4B, UQCRH, H4C3, JUND, MT1H,
ATF4, B2M, TOMM20, FNTA, TBCA, ETFB, GLRX, COX7A2L, EIF3F, CCL20, CSNK2A2, BRD2, HMOX1, SAT1, SERPINE1, ASNS, RPL12, SERPINA7, PFDN4, CNBP, GDI2, RGS2, CCN2, EPHA2, EEF1A1,
RPL4, RPL27A, EIF4A2, RPL39, RPL8, CCNB1IP1, CDK7, UBB, RPL5, SLC25A5, CHKA, KARS1, DHRS2, BIRC5, UBE2C, TKT, RPS8, PMPCB, MATR3, ADSL, RPS19, UBE2D3, PSME1, KPNA2, RPS23,
DNAJB4, SARS1, RRM2, EIF2S3, GADD45B, CALM2, IP6K2, CHORDC1, HNRNPA2B1, RPS9, HSPD1, PPIF, ZNF207, AURKA, FTH1, PPP1CC, PLIN2, CEBPB, DDX39B, ELP1, SUB1, EIF4A1, CKS2, TXNIP, HNRNPA1,
MDH1, RPL24, PSMB3, PHB2, TXN, RPL10A, CPB2, GLA, AHCY, H2AZ1, CFL1, CCT8, AKR1C3, RBM39, TRIB1, NDUFS5, SFN, LGALS1, ATP5F1A, CCT2, RPS29, ICAM1, TARS1, ADM, MTHFD2,
SNU13, RPL13A, RPS5, LTA4H, RPS24, SFPQ, UBE2S, SNRPG, RPL9, VEGFA, TOP1, RPL30, RPS16, EGR1, MYL6, RPL27, COPS2, RBMX, IER2, S100P, PPP1R15A, APEX1, GSPT1, RANBP1, RPL36A,
ZFP36, MCL1, BAG3, RCC1, RPL15, ODC1, SLC25A3, MAFF, GLUD2, PTGES3, RPL36AL, METAP2, RPS7

Down-regulated or lower (312):
A2M, AARS1, ABCC6, ABHD14A, ACLY, ACTR2, ADAR, AGT, AHSG, AK4, AKAP1, AKR1A1, AKR1B1, AKR1B10, AKR1C1, AKR1C2, ALB, ALDH18A1, ALDH2, ALDH3A2, ALDOA, AMBP, ANXA4, AP2M1, APOA1,
APOB, APOC2, APOC3, APOE, APOH, ARF4, ARFGEF2, ARL2BP, ARPP19, ASGR2, ASL, ATP1A1, ATP1B1, ATP1B3, ATP2A2, ATP5MF, ATXN10, BIRC2, BLCAP, BNIP3L, C3, C4A, C4BPA, CANX, CARHSP1,
CAT, CD99, CDIPT, CDK2AP1, CEBPA, CERS2, CES2, CETN2, CFB, CHPT1, CIDEB, CLTC, CLU, CNPY2, COASY, COMT, COX6A1, COX8A, CRYAA, CSRP1, CST3, CSTB, CTSA, CTSB, CYB5A,
CYB5R3, CYP1A1, CYP3A7, DAG1, DCXR, DDC, DDOST, DDX17, DHCR24, DHCR7, DPP4, DSTN, DUSP9, DYNLT1, EBP, ECH1, ECI2, EDF1, EFNA1, EIF2AK1, EIF3CL, EIF5, ELOVL5, EML4, EPAS1,
EPB41L4B, EPHX1, ERBB3, ERG28, ERLIN1, ETF1, ETNPPL, F2, F5, FABP1, FBXO2, FCGRT, FDFT1, FDPS, FGA, FGG, FKBP2, FST, FXYD2, GABARAP, GAMT, GC, GCSHP5, GGCX, GGH,
GHITM, GLG1, GLUL, GNB1, GNG5, GOLGA5, GPC3, GPX1, GPX2, GPX3, GPX4, GSN, GSTA1, GSTO1, GTF3C2, H1-0, HEBP1, HLA-A, HLA-B, HLA-C, HLF, HNRNPR, HOXD1, HSD17B12, HSD17B2,
HSP90B1, HSPE1, HYAL1, HYOU1, IARS1, ID1, IDH1, IDI1, IL17RB, ITIH3, ITM2B, KDELR2, KLHDC2, LAMP1, LGALS2, LGALS3BP, LIPA, LITAF, LSS, MAN1A1, MANF, MARCKSL1, MAT1A, MGAT2, MMD,
MPC1, MPST, MSMO1, MTCH2, MYL12B, NDUFA8, NDUFC1, NFKBIA, NHERF1, NIPSNAP1, NOMO2, NQO1, NQO2, NR0B2, NR1H4, NR2F6, NUCKS1, NUDC, NUDT4, P4HB, PCBP1, PCK2, PCYT2, PDIA3, PDIA4,
PDIA6, PEBP1, PGC, PHYH, POLR2B, POLR2C, POLR2E, PPIB, PPP1R3C, PPP4C, PRDX3, PREB, PRMT5, PRPF8, PRR13, PSMA5, PSMC4, PSMC5, PTP4A2, PTPRK, PTTG1IP, RAB17, RAB1A, RARRES2, RBCK1,
RBP4, REPIN1, ROCK2, RPL19, RPL32, RPL37, RPL37A, RPL41, RPLP1, RPN2, RPS11, RPS12, RPS18, RPS26, RPS6KA3, RRAGA, S100A10, SAA4, SC5D, SCAND1, SCD, SDF2L1, SEC31A, SEC61A1, SEC61B,
SEL1L, SELENOT, SEPHS2, SEPTIN2, SEPTIN9, SERINC3, SERP1, SERPINA1, SERPINA5, SERPINA6, SERPINC1, SERPINF1, SLC35B1, SLC5A3, SNF8, SNRNP200, SOX9, SPINK1, SQLE, SRPRB, SRSF5, SRSF9, SSR1, SSR4, STARD7,
SULT1A1, SULT1A2, SULT1A4, TACC1, TAF10, TAX1BP3, TF, TFR2, TGFBR2, TM4SF5, TM7SF2, TM9SF2, TMBIM1, TMBIM6, TMED2, TMED9, TMEM50B, TMEM59, TNFSF10, TNS3, TPD52L2, TRAM1, TSPAN3, TST, TTR,
UGP2, UQCRQ, USO1, VAMP8, VAPA, VIL1, VTN, WARS1, WDR1, XPOT, YWHAE, ZFP36L2
